Organism: Homo sapiens
Source: Harmonizome dataset Tahoe Therapeutics Tahoe 100M Perturbation Atlas
Set type: drug perturbation
Association: gene-drug perturbation associations by differential expression of gene following drug perturbation
Measurement: gene expression by RNA-seq

Increased expression (100):
- RPS12 (ribosomal protein S12)
- GPRC5A (G protein-coupled receptor class C group 5 member A)
- PRELID2 (PRELI domain containing 2)
- MUC13 (mucin 13, cell surface associated)
- HNRNPA1 (heterogeneous nuclear ribonucleoprotein A1)
- RPL37A (ribosomal protein L37a)
- ITGA2 (integrin subunit alpha 2)
- RPL23 (ribosomal protein L23)
- MGAT5 (alpha-1,6-mannosylglycoprotein 6-beta-N-acetylglucosaminyltransferase)
- PPFIBP1 (PPFIB scaffold protein 1)
- AKAP13 (A-kinase anchoring protein 13)
- RPL26 (ribosomal protein L26)
- MYO5B (myosin VB)
- PDE4D (phosphodiesterase 4D)
- ITGB4 (integrin subunit beta 4)
- ANXA11 (annexin A11)
- LAMB3 (laminin subunit beta 3)
- EPHA2 (EPH receptor A2)
- TPT1 (tumor protein, translationally-controlled 1)
- SERPINB1 (serpin family B member 1)
- FRMD5 (FERM domain containing 5)
- RPS17 (ribosomal protein S17)
- MYH9 (myosin heavy chain 9)
- EEF1A1 (eukaryotic translation elongation factor 1 alpha 1)
- ITPRID2 (ITPR interacting domain containing 2)
- ZFAND3 (zinc finger AN1-type containing 3)
- NDRG1 (N-myc downstream regulated 1)
- RPL35A (ribosomal protein L35a)
- MPRIP (myosin phosphatase Rho interacting protein)
- RPL3 (ribosomal protein L3)
- LPP (LIM domain containing preferred translocation partner in lipoma)
- FOXO1 (forkhead box O1)
- ZNF292 (zinc finger protein 292)
- AFDN (afadin, adherens junction formation factor)
- KMT2C (lysine methyltransferase 2C)
- RPL9 (ribosomal protein L9)
- MED13L (mediator complex subunit 13L)
- FLNB (filamin B)
- CALB1 (calbindin 1)
- CTNND1 (catenin delta 1)
- RPS3 (ribosomal protein S3)
- HLA-B (major histocompatibility complex, class I, B)
- ARHGAP26 (Rho GTPase activating protein 26)
- FHIP1A (FHF complex subunit HOOK interacting protein 1A)
- PLAUR (plasminogen activator, urokinase receptor)
- ESYT2 (extended synaptotagmin 2)
- KCNK1 (potassium two pore domain channel subfamily K member 1)
- NCKAP1 (NCK associated protein 1)
- CEACAM5 (CEA cell adhesion molecule 5)
- PCBP2 (poly(rC) binding protein 2)
- SAMD5 (sterile alpha motif domain containing 5)
- ABHD17C (abhydrolase domain containing 17C, depalmitoylase)
- RPL11 (ribosomal protein L11)
- DSG3 (desmoglein 3)
- IFI6 (interferon alpha inducible protein 6)
- KDM7A (lysine demethylase 7A)
- IMMP2L (inner mitochondrial membrane peptidase subunit 2)
- PRAG1 (PEAK1 related, kinase-activating pseudokinase 1)
- RREB1 (ras responsive element binding protein 1)
- TRAPPC9 (trafficking protein particle complex subunit 9)
- PTPN12 (protein tyrosine phosphatase non-receptor type 12)
- ATXN1 (ataxin 1)
- PARD3B (par-3 family cell polarity regulator beta)
- PELI1 (pellino E3 ubiquitin protein ligase 1)
- SEMA4B (semaphorin 4B)
- SLTM (SAFB like transcription modulator)
- PDE8A (phosphodiesterase 8A)
- CD9 (CD9 molecule)
- MACF1 (microtubule actin crosslinking factor 1)
- AUTS2 (activator of transcription and developmental regulator AUTS2)
- EIF4B (eukaryotic translation initiation factor 4B)
- FHIT (fragile histidine triad diadenosine triphosphatase)
- CDK19 (cyclin dependent kinase 19)
- UBA6 (ubiquitin like modifier activating enzyme 6)
- NFAT5 (nuclear factor of activated T cells 5)
- SPRED1 (sprouty related EVH1 domain containing 1)
- TMEM45B (transmembrane protein 45B)
- TNFAIP8 (TNF alpha induced protein 8)
- DGLUCY (D-glutamate cyclase)
- DSPP (dentin sialophosphoprotein)
- TXNRD1 (thioredoxin reductase 1)
- ARHGEF12 (Rho guanine nucleotide exchange factor 12)
- KDM2A (lysine demethylase 2A)
- UBE3A (ubiquitin protein ligase E3A)
- SH3RF1 (SH3 domain containing ring finger 1)
- RPS19 (ribosomal protein S19)
- RBM33 (RNA binding motif protein 33)
- HSP90AA1 (heat shock protein 90 alpha family class A member 1)
- SLK (STE20 like kinase)
- PPP2R2A (protein phosphatase 2 regulatory subunit Balpha)
- SVIL (supervillin)
- SLC6A20 (solute carrier family 6 member 20)
- SRSF5 (serine and arginine rich splicing factor 5)
- SFPQ (splicing factor proline and glutamine rich)
- RPS6KA5 (ribosomal protein S6 kinase A5)
- RPS21 (ribosomal protein S21)
- PARP12 (poly(ADP-ribose) polymerase family member 12)
- RNF145 (ring finger protein 145)
- AFF1 (ALF transcription elongation factor 1)
- SLC2A13 (solute carrier family 2 member 13)

Decreased expression (100):
- GAPDH (glyceraldehyde-3-phosphate dehydrogenase)
- HSP90B1 (heat shock protein 90 beta family member 1)
- HSPA5 (heat shock protein family A (Hsp70) member 5)
- LMO7 (LIM domain 7)
- CANX (calnexin)
- ACTG1 (actin gamma 1)
- RPS6 (ribosomal protein S6)
- CD55 (CD55 molecule (Cromer blood group))
- RPLP0 (ribosomal protein lateral stalk subunit P0)
- RPL4 (ribosomal protein L4)
- HDLBP (high density lipoprotein binding protein)
- NPM1 (nucleophosmin 1)
- EIF1 (eukaryotic translation initiation factor 1)
- GFPT1 (glutamine--fructose-6-phosphate transaminase 1)
- RPLP1 (ribosomal protein lateral stalk subunit P1)
- HSPD1 (heat shock protein family D (Hsp60) member 1)
- MYOF (myoferlin)
- SLC7A11 (solute carrier family 7 member 11)
- RRBP1 (ribosome binding protein 1)
- ARIH1 (ariadne RBR E3 ubiquitin protein ligase 1)
- VCL (vinculin)
- SLCO1B3-SLCO1B7 (SLCO1B3-SLCO1B7 readthrough)
- PTMA (prothymosin alpha)
- GDF15 (growth differentiation factor 15)
- IARS1 (isoleucyl-tRNA synthetase 1)
- PDIA3 (protein disulfide isomerase family A member 3)
- GARS1 (glycyl-tRNA synthetase 1)
- PKM (pyruvate kinase M1/2)
- GOLGB1 (golgin B1)
- ZC3HAV1 (zinc finger CCCH-type containing, antiviral 1)
- MYO1E (myosin IE)
- SP100 (SP100 nuclear body protein)
- SLC38A2 (solute carrier family 38 member 2)
- TTC3 (tetratricopeptide repeat domain 3)
- PALLD (palladin, cytoskeletal associated protein)
- PARP14 (poly(ADP-ribose) polymerase family member 14)
- PTPRK (protein tyrosine phosphatase receptor type K)
- THSD4 (thrombospondin type 1 domain containing 4)
- CATSPERB (catsper channel auxiliary subunit beta)
- PTPRB (protein tyrosine phosphatase receptor type B)
- AHNAK (AHNAK nucleoprotein)
- LOC112694756 (uncharaterized LOC112694756)
- NRN1 (neuritin 1)
- SLCO1B3 (solute carrier organic anion transporter family member 1B3)
- KLF5 (KLF transcription factor 5)
- IQGAP1 (IQ motif containing GTPase activating protein 1)
- PDLIM5 (PDZ and LIM domain 5)
- TAF1D (TATA-box binding protein associated factor, RNA polymerase I subunit D)
- KIF5B (kinesin family member 5B)
- RPL14 (ribosomal protein L14)
- TMEM263 (transmembrane protein 263)
- B4GALNT3 (beta-1,4-N-acetyl-galactosaminyltransferase 3)
- ANKHD1 (ankyrin repeat and KH domain containing 1)
- EIF2AK1 (eukaryotic translation initiation factor 2 alpha kinase 1)
- RPS20 (ribosomal protein S20)
- VDAC1 (voltage dependent anion channel 1)
- ATF4 (activating transcription factor 4)
- NT5C2 (5'-nucleotidase, cytosolic II)
- GCC2 (GRIP and coiled-coil domain containing 2)
- COPB1 (coat protein complex I subunit beta 1)
- RPS5 (ribosomal protein S5)
- TJP1 (tight junction protein 1)
- PLSCR1 (phospholipid scramblase 1)
- NPR2 (natriuretic peptide receptor 2)
- MTDH (metadherin)
- P3H2 (prolyl 3-hydroxylase 2)
- ATP5F1B (ATP synthase F1 subunit beta)
- RBM25 (RNA binding motif protein 25)
- SCD (stearoyl-CoA desaturase)
- EIF4G2 (eukaryotic translation initiation factor 4 gamma 2)
- IQGAP2 (IQ motif containing GTPase activating protein 2)
- RAP1B (RAP1B, member of RAS oncogene family)
- AGR2 (anterior gradient 2, protein disulphide isomerase family member)
- LARP1B (La ribonucleoprotein 1B)
- IFIH1 (interferon induced with helicase C domain 1)
- POF1B (POF1B actin binding protein)
- CCNG1 (cyclin G1)
- TKT (transketolase)
- NCOA7 (nuclear receptor coactivator 7)
- NFE2L2 (NFE2 like bZIP transcription factor 2)
- ADIPOR2 (adiponectin receptor 2)
- SLC7A1 (solute carrier family 7 member 1)
- ASNS (asparagine synthetase (glutamine-hydrolyzing))
- DDX17 (DEAD-box helicase 17)
- MTHFD1L (methylenetetrahydrofolate dehydrogenase (NADP+ dependent) 1 like)
- RPS24 (ribosomal protein S24)
- RBBP6 (RB binding protein 6, ubiquitin ligase)
- GOLGA4 (golgin A4)
- LARS1 (leucyl-tRNA synthetase 1)
- RPL19 (ribosomal protein L19)
- MDM2 (MDM2 proto-oncogene)
- RTN3 (reticulon 3)
- ARF1 (ARF GTPase 1)
- IRF2BP2 (interferon regulatory factor 2 binding protein 2)
- LDHB (lactate dehydrogenase B)
- TAX1BP1 (Tax1 binding protein 1)
- ARL6IP1 (ARL6 interacting reticulophagy regulator 1)
- RAD21 (RAD21 cohesin complex component)
- HMGB1 (high mobility group box 1)
- KHDRBS1 (KH RNA binding domain containing, signal transduction associated 1)

Gene set: Chlorhexidine (diacetate)_LoVo
Chlorhexidine (diacetate) perturbation in LoVo cell line (Tahoe Therapeutics)
